Organism: Homo sapiens
Source: Enrichr library Table Mining of CRISPR Studies
Set type: hits from tables of published CRISPR screens

Genes (17):
- CARMIL1 (capping protein regulator and myosin 1 linker 1)
- CCDC171 (coiled-coil domain containing 171)
- CTIF (cap binding complex dependent translation initiation factor)
- EIF3K (eukaryotic translation initiation factor 3 subunit K)
- FCGBP (Fc gamma binding protein)
- GADL1 (GAD like acidic amino acid decarboxylase 1)
- GMPS (guanosine monophosphate synthase)
- ILF3 (interleukin enhancer binding factor 3)
- NPM1 (nucleophosmin 1)
- RBMS3 (RNA binding motif single stranded interacting protein 3)
- RUFY3 (RUN and FYVE domain containing 3)
- SAMD12 (sterile alpha motif domain containing 12)
- SLC44A3 (solute carrier family 44 member 3)
- SRBD1 (S1 RNA binding domain 1)
- STXBP1 (syntaxin binding protein 1)
- TBCA (tubulin folding cofactor A)
- U2SURP (U2 snRNP associated SURP domain containing)

Gene set: Tol parylation integration screens sites, PMC5964205 (Table1)
Study: PMC5964205
